Set: BRD-K28357534
Species: Homo sapiens
Database: Harmonizome dataset LINCS L1000 CMAP Chemical Perturbation Consensus Signatures
Set type: small molecule perturbation
Association: gene-small molecule associations by differential expression of gene following small molecule perturbation
Measurement: gene expression by L1000 assay

Increased expression (221):
METRN HIF1A SENP7 S100A6 HMGCS1 PTP4A2 FDFT1 CHST2 IL1A MSMO1 ATG3 LGALS3 DUSP6 TEAD1 RND3 LIMCH1 FAM131A TNFAIP2 ALDH1A3 FJX1 VCL STMN3 BCL2L13 OPN3 MOCOS
SOAT1 PLPP2 IBTK PNPLA3 MVK DUSP5 CYP51A1 PSEN2 CES1P1 SEMA3A PDZD7 BMP5 RNF170 DOCK5 GPRC5B NES MVD SCRN3 RAB21 RET PPP1R37 WDR45 PIK3C2A KDR GNG11
HMGCL RASAL2 P2RX4 CCNJL SPCS3 ZNF768 USP32 TM4SF1 S1PR2 RORB HEY2 TMEM97 NFKB2 CTNNA2 CYTH3 STX6 CHST7 CBLL1 NIBAN1 STK17A SPRY1 NEU2 ASB9 CTSF ETS1
PIGQ VCX2 CD46 VIM TRIO LGALS1 PEX26 SPAG16 TLE1 CDH15 ETNK2 SOX18 GRAMD4 SMUG1 AGAP1 TMEM100 MROH7 PEG10 FBXO22 XBP1 FAM149B1 CLEC3B HMCES IGF1R ADAMTS8
FADS1 GNA11 PARK7 SLC6A4 PTP4A3 MAFF FDPS DNAJB2 GNAT1 PDGFA CDC14A HEPH ADGRA2 GREM2 RHOQ COG5 KCTD12 CDK17 SEC22A MCAM ATXN2L NAMPT TNFAIP3 DHCR7 LAMB1
TAPBPL S1PR5 BHLHE40 EMD WWTR1 OLFML3 SLC9A7 KDM4D TXK CD7 CERS4 PLK2 PICALM SV2C MAP1B SLC38A7 COTL1 PLCB1 SLC30A9 TMEM41B ITPRID2 GNG12 SEPTIN10 XPOT KCNK3
EML2 DZIP3 KLF3-AS1 CTSL PPEF1 DNASE2 UPP1 IFNA6 PIGG UGDH IL17B SFN KDELR3 NGFR PHLDA1 SGSH TRAPPC3 IL17RC GABRA2 GSDME HTR7 LTBR CUEDC1 CSNK1G2 SEPTIN9
CRTAP ZNF785 TTC19 PELI2 GPR20 SLC25A13 AGFG1 KLHL12 EEA1 NPR3 PBXIP1 SPICE1 H2BC11 FEZ1 PTPRZ1 DSE CBR4 RRAS MMRN2 MAPK8IP1 MID1 RAB28 SOX5 CUTA LAMA1
ELAPOR1 CCDC181 SLC2A6 ITGA7 ADD3 STX18 KLC1 PRPS2 KATNB1 CCDC82 THAP9-AS1 TMEM134 SEZ6L2 PACSIN2 CLDN16 TUBB1 GNGT1 RCBTB1 RAB9BP1 DRD2 GABRB3

Decreased expression (277):
TYW1, BAZ1B, ZNF16, SCNM1, GNAO1, PRTN3, VAPB, CCT3, RPS28, MKI67, NTSR1, ZNF335, DSCR4, NIPAL2, TIAL1, RPL14, CDC25A, MYBPC3, MYBL2, IRAG2, GID8, RGS13, MAPKAPK3, ZNF384, ORC1,
CRYGB, ZNF107, GYS1, HOXC11, LOX, TBC1D2B, SLC35D1, MAP1A, KIF25, CHRNA2, CDKN1A, GFUS, PTPN7, F5, OR7A5, PSMB5, KMT2B, APOC2, GRM2, ARHGEF38, ESPL1, CYP4F12, PRCC, RAD54L2, PLA2G2D,
ADRM1, PRRX1, ZNF215, DSCC1, DHX35, CEBPA, TAF4, RUSC2, STIMATE, PKMYT1, GMEB1, CRB1, SAA4, FANCA, TOX4, KAT2A, POLR2F, WDR55, NDUFC1, CEACAM4, CAMK2A, RBM25, VAV1, DHRS9, CCT8,
HPX, TOMM40, ACSM5, SFXN1, PRKAR2A, TERF2, TAGLN3, HIGD2A, ATAD2, ATP2B2, AUP1, VPREB3, ALDH5A1, ZNF574, KCNN1, COASY, NKRF, RAF1, SIRT7, ADRB3, CSNK2A2, DZANK1, RAB15, ANKRD46, PAK4,
ILF3, CD74, ASIC2, GPSM3, KMT2A, FANCC, GPR75, CDCA3, XKR8, USH1C, PZP, ART1, GRB2, UBE2C, RPS16, NDC1, CUL1, ABCA4, NOX4, IGBP1, VIPR2, EIF3K, SPP1, CD27, PSMC4,
MOGAT2, NDUFS3, SV2A, GSTM1, PLCG2, RNF115, NCOA3, PLK1, HOXD10, LYL1, TRANK1, LANCL2, SS18L2, FOCAD, SLC29A3, ZC3H3, PSMB6, CTLA4, CNN2, TCP1, UBE2Q1, HLA-DOB, RPS11, PRRC2B, VSNL1,
FKBP4, ATP5PF, NOP56, ZNF273, ATAT1, CSK, TRIM21, BLMH, NPEPPS, SPPL2B, NPLOC4, NELFCD, RAPGEFL1, TGS1, MLX, CEP43, GFI1, NOTCH4, DAXX, RPS8, SCUBE3, STMN4, GPATCH1, MXD3, STMN2,
TESK1, AAAS, SLC26A10P, EIF3H, AVPR1B, ETHE1, SNRPF, ERCC3, ANGPTL4, AEBP1, NEDD8, TAAR5, AHCY, CCR2, PMPCA, SMU1, GPNMB, RPL27A, ERN2, DYRK4, SULF1, CILP, E2F8, DPF1, FAF1,
CNP, CPSF7, SOD1, PSRC1, PSMA7, MAT1A, PHEX, ELANE, CACNB1, USP16, NTSR2, BAK1, EIF4A3, PRY, PEAK1, CARD8, ITIH4, LINC00652, COX6B1, ZNF816, GMPR2, GPI, WDR62, HNRNPL, RETREG1,
AQP1, SIDT1, PAXBP1, CENPA, MRPL4, CD19, ZNF337, LIG1, SELENOP, TTC39A, ANXA10, CDT1, PFDN1, CALB2, CLTA, DENND1C, SZRD1, CCDC71, RNF8, WAS, DDX56, NGDN, MYB, BHMT, GREM1,
TMEM11, EREG, VILL, ACTL6B, PRDM10, TYRO3, TARBP2, STOML2, BCL11A, ANKRD36, CPSF1, TREML2, SCMH1, ATP2B3, IGFLR1, PBRM1, ANAPC15, ABRAXAS2, ACIN1, ATP5MC2, FCHSD2, FBXO41, MCM10, EDA2R, TG,
SUPT5H, CLEC4M
